Organism: Homo sapiens
Source: CM4AI KOLF21J CRISPRi Gene Perturbation Atlas, Harmonizome

Up-regulated genes (265):
A3GALT2, ABCA9, ACADL, ACIN1, ACTA2, ADGRF1, AJM1, AKNA, ALOX15B, AMBP, ANKRD10, ANKRD2, ANO6, ANXA1, AP3S1, ARMC6, ARMCX6, ASIC4, ASMT, ATP13A4, BASP1, BCLAF3, BIRC3, BOLL, BPIFC,
BTBD19, C1orf53, C1QTNF9, C2CD4A, C2orf81, CARD16, CCDC17, CCDC172, CCDC18, CCL27, CCN5, CCND3, CD5, CD52, CD8B, CD8B2, CDH22, CELA2A, CELF2, CHAD, CHI3L2, CHRD, CHRFAM7A, CLDN18, CLEC19A,
CLEC1A, CNNM1, CNTNAP4, COL20A1, COX8A, CRYBG1, CSF1, CXADR, CXorf38, CYP4B1, CYP4F8, DCK, DCTN2, DEFB107B, DNAAF1, EAF2, EBI3, EIF3K, EIF5A2, ELOA2, EMG1, EPPIN, F2RL2, FAM110A, FAM167B,
FAM199X, FAM216B, FBXO39, FBXO44, FECH, FGF18, FGFR3, FHL3, FIBIN, FMO1, FMO2, FNDC7, FOXI3, FPR1, GABRA1, GALR3, GBP6, GFI1, GNAI3, GNG8, GNRHR, GP1BB, GPR183, GTF2H2, H1-6,
H2AC25, HACD1, HBA2, HCRT, HDAC3, HES4, HIGD1A, HPGD, HPGDS, HPX, HSD11B1, HSD17B13, HTRA4, IFI30, INCA1, INHBC, IQCJ, JHY, KCNJ4, KCNK18, KIF12, KLHDC1, KLHL4, KLHL6, KNG1,
LCN15, LDLRAD4, LHX6, LRRC71, MAMLD1, MAP3K21, MAP3K6, MAPDA, MB, MBOAT2, MED25, MMP21, MSLN, MT1F, MYOF, MZT2B, NAT2, NECTIN4, NFE2, NLGN2, NLRP3, NMB, NMUR1, NMUR2, NODAL,
NOXO1, NPPC, NUDT7, ODAD1, OPRK1, OR2A12, OR2AG1, OR2AT4, OR52A5, OR8D4, ORM2, OSTN, OXGR1, PCDH8, PCDHGA7, PDCD1, PEMT, PFKM, PIK3C3, PITX3, PLEKHA1, PODNL1, POLD1, POLR2J2, POLR3D,
POTEI, POU4F1, PPP4C, PRB3, PRDM15, PRDM7, PXDC1, RAB6D, RAB8B, RASAL3, RBM48, REC114, RIN1, RIPPLY2, ROPN1, RPL10A, RPL7A, S100B, S100Z, SAMD11, SCMH1, SCO1, SCUBE2, SEMA3G, SETD9,
SGCB, SH2D7, SHBG, SHC2, SLC16A8, SLC17A6, SLC22A6, SLC23A3, SLC28A1, SLC6A2, SNAI2, SPAAR, SPATA9, SPDYE9, SPHK1, SPMIP9, SRGAP2C, STOML3, TAFA3, TAS2R31, TBC1D26, TBC1D8, TCEA2, TECTA, TEX46,
TGM4, TIGD3, TM4SF20, TMEM109, TMEM213, TMEM40, TMEM50A, TMIE, TMPRSS13, TMPRSS7, TNFRSF10C, TNNI2, TREH, TRIM23, TRPC3, TRPM1, TRPV3, TSGA10, TTC36, TUBA3D, TXK, TXLNB, UBE3D, UFSP1, UNC13C,
USP49, VNN2, WDR64, WNT8B, XK, XKR3, YPEL4, ZACN, ZC2HC1B, ZC3H12D, ZNF225, ZNF366, ZNF541, ZNF597, ZRANB2

Silenced gene: ALYREF
